Set: SAP130
Species: Homo sapiens
Database: Harmonizome dataset CM4AI KOLF21J CRISPRi Gene Perturbation Atlas
Description: Sin3A-associated protein, 130kDa. SAP130 is a subunit of the histone deacetylase (see HDAC1; MIM 601241)-dependent SIN3A (MIM 607776) corepressor complex (Fleischer et al., 2003 [PubMed 12724404]).[supplied by OMIM, Mar 2008] (NCBI Entrez Gene Database, 79595)
Set type: gene perturbation
Association: gene-gene perturbation associations by differential expression of gene A following perturbation of gene B
Measurement: gene expression by RNA-seq

Increased expression (261):
UBE2S, SRPX2, C1orf162, NPPA, NWD1, SPATA31H1, CCL25, RBM44, EFCAB3, KCTD21, BAHCC1, SIM1, LPAR5, GPR162, OR10G3, SLC22A7, SLC25A41, ALDH8A1, RNASEL, EPPIN, CRB1, IFI27, SPINK4, GALNT5, IL33,
PADI6, PCDH19, EGR2, CPHXL2, CCDC78, DEPP1, ALOXE3, DEFB131B, ADGRE3, IL22RA1, GSTT4, MISFA, TNFRSF6B, DNASE1L2, STPG3, VXN, INHBC, ZACN, RASL10A, PLEK, CARD16, NPAP1, USP26, AKR7L, COLEC10,
CBLIF, CRACDL, ZNF660, SPMIP8, FETUB, BATF, XCL2, ASPA, ASPG, CCL3L3, CARTPT, CCER2, SLC9C2, UBE2U, PAX7, OR2AG1, SLC35G5, DGAT2L6, ZNF467, ZNF593OS, GLYAT, SPDYE4, EPCIP, CLDN22, MTMR11,
GSTM5, C20orf204, HLF, CXCL13, OR52E5, MAGIX, OR8G5, ABCA8, SLC22A8, DYNAP, LGSN, GDF9, PABPC1L2A, OR52E4, BDKRB2, ASB4, MGAT4D, CAPN9, LTB4R2, SPRR2A, ROPN1B, MCHR1, PAPOLB, SAG, ASB9,
PABPC1L2B, YPEL4, ARMC12, CATSPER3, DAO, IRF5, OAS1, OR4N2, BCAP29, GJA9, COX4I2, TMPRSS11A, SCRT2, EPOP, DERPC, DDTL, FMR1NB, IL1RN, ABHD15, VCX3B, ALG10B, GBP6, CES4A, STING1, NSG2,
TRPV5, MRLN, HSF4, CLRN2, C2orf66, ANKRD62, OTOP2, NT5C1A, MC5R, BPIFB1, SLC7A4, HHIPL2, CALHM3, ATP10B, APOL1, DLX3, GRAPL, MSLN, SIRPG, MPZL2, IL9R, NOG, OLR1, KCNK4, GAL3ST2,
EDN3, IL17REL, EDN1, PLA2G12B, SRGAP2C, C8B, CABP5, OR9Q1, EFCAB9, TBPL2, PRSS2, SLC6A17, CCNF, HIC1, LVRN, LGALS2, SLC11A1, PLA2G5, SLC32A1, SMPD1, SH2D4B, S100A3, DRC7, MAGED4, DLX4,
UBA7, ITGA8, EMILIN1, PRDM9, FAM9B, PTGER4, R3HDML, OPTC, ABRA, ISLR2, MYOZ2, CSDC2, SERPINC1, SERINC4, NIPAL4, ST8SIA4, TPH2, RAMP1, DDX53, PITRM1, PSRC1, SIRAL1, EVA1A, FCRLB, TMEM150C,
COL1A1, GPS2, PRKX, ZNF875, MICAL3, SYPL1, ALDH1A2, FAM43B, FBXW7, CAPN11, PLPP3, UBAP1, LSM5, FKBP2, GLMN, RBSN, SLC39A1, GRK2, CCDC174, KTN1, VTI1B, SNRNP48, AFF2, WASHC1, CABYR,
RAB3A, TCF24, MKRN2, PIGU, WBP1L, CTSB, MOB3B, ATAD2, EIF4E, CA8, TBC1D10B, NMNAT3, CHRNA7, CPEB4, NUP62, MFSD6, ANKRD13C, HPDL, LAMB1, FSTL5, PARD6G, TANGO2, UBE2D1, UBOX5, GOLGA6L10,
ABHD5, TUG1, SLX9, CREBRF, RABEP2, ZNF852, TIMELESS, ALPL, BNIP2, CEBPB, TUSC2

Decreased expression (115):
- PTPRB (protein tyrosine phosphatase receptor type B)
- SCAND3 (SCAN domain containing 3)
- ABI3BP (ABI family member 3 binding protein)
- MYH2 (myosin heavy chain 2)
- PROX1 (prospero homeobox 1)
- LRRTM1 (leucine rich repeat transmembrane neuronal 1)
- DNAJB7 (DnaJ heat shock protein family (Hsp40) member B7)
- LRRTM2 (leucine rich repeat transmembrane neuronal 2)
- FRMPD1 (FERM and PDZ domain containing 1)
- CHAF1B (chromatin assembly factor 1 subunit B)
- KLHL35 (kelch like family member 35)
- FBRSL1 (fibrosin like 1)
- MECR (mitochondrial trans-2-enoyl-CoA reductase)
- EXOC3L2 (exocyst complex component 3 like 2)
- C4orf51 (chromosome 4 open reading frame 51)
- ZAN (zonadhesin)
- FGF9 (fibroblast growth factor 9)
- AXDND1 (axonemal dynein light chain domain containing 1)
- KCNJ4 (potassium inwardly rectifying channel subfamily J member 4)
- NAGS (N-acetylglutamate synthase)
- ELF4 (E74 like ETS transcription factor 4)
- TDRD7 (tudor domain containing 7)
- OXT (oxytocin/neurophysin I prepropeptide)
- GRIN2C (glutamate ionotropic receptor NMDA type subunit 2C)
- PTPRN (protein tyrosine phosphatase receptor type N)
- BBS5 (Bardet-Biedl syndrome 5)
- TNFSF4 (TNF superfamily member 4)
- IL18R1 (interleukin 18 receptor 1)
- IL12A (interleukin 12A)
- ZAR1L (zygote arrest 1 like)
- OCIAD2 (OCIA domain containing 2)
- ZNF70 (zinc finger protein 70)
- CFAP299 (cilia and flagella associated protein 299)
- STX11 (syntaxin 11)
- COPS8 (COP9 signalosome subunit 8)
- GDAP1 (ganglioside induced differentiation associated protein 1)
- ATP5MGL (ATP synthase membrane subunit g like)
- LRRC41 (leucine rich repeat containing 41)
- BCL2L10 (BCL2 like 10)
- RIPPLY2 (ripply transcriptional repressor 2)
- TAPT1 (transmembrane anterior posterior transformation 1)
- ALX1 (ALX homeobox 1)
- C9orf43 (chromosome 9 open reading frame 43)
- SLC36A2 (solute carrier family 36 member 2)
- LAIR1 (leukocyte associated immunoglobulin like receptor 1)
- DENND2D (DENN domain containing 2D)
- TADA2A (transcriptional adaptor 2A)
- RIBC2 (RIB43A domain with coiled-coils 2)
- KDM4B (lysine demethylase 4B)
- CISD2 (CDGSH iron sulfur domain 2)
- UBE4A (ubiquitination factor E4A)
- AKAP8L (A-kinase anchoring protein 8 like)
- INKA1 (inka box actin regulator 1)
- PLXNA3 (plexin A3)
- FAM133A (family with sequence similarity 133 member A)
- ESR2 (estrogen receptor 2)
- EML5 (EMAP like 5)
- ANKRD28 (ankyrin repeat domain 28)
- RTKN (rhotekin)
- CMKLR2 (chemerin chemokine-like receptor 2)
- SHISAL1 (shisa like 1)
- PABPC4L (poly(A) binding protein cytoplasmic 4 like)
- TMEM39B (transmembrane protein 39B)
- TRIAP1 (TP53 regulated inhibitor of apoptosis 1)
- GALK1 (galactokinase 1)
- DHX34 (DExH-box helicase 34)
- KANSL2 (KAT8 regulatory NSL complex subunit 2)
- PPM1J (protein phosphatase, Mg2+/Mn2+ dependent 1J)
- AKR1A1 (aldo-keto reductase family 1 member A1)
- FLT4 (fms related receptor tyrosine kinase 4)
- LRRC51 (leucine rich repeat containing 51)
- FGFRL1 (fibroblast growth factor receptor like 1)
- MYDGF (myeloid derived growth factor)
- TMPRSS5 (transmembrane serine protease 5)
- RAC2 (Rac family small GTPase 2)
- COX6B2 (cytochrome c oxidase subunit 6B2)
- NAPA (NSF attachment protein alpha)
- LMF2 (lipase maturation factor 2)
- MBTD1 (mbt domain containing 1)
- DORIP1 (dopamine receptor interacting protein 1)
- USP2 (ubiquitin specific peptidase 2)
- ZC3H14 (zinc finger CCCH-type containing 14)
- FGD3 (FYVE, RhoGEF and PH domain containing 3)
- EPB41L1 (erythrocyte membrane protein band 4.1 like 1)
- TET1 (tet methylcytosine dioxygenase 1)
- CRAT (carnitine O-acetyltransferase)
- RIDA (reactive intermediate imine deaminase A)
- NDRG2 (NDRG family member 2)
- MYADM (myeloid associated differentiation marker)
- WDR88 (WD repeat domain 88)
- NBPF9 (NBPF member 9)
- APCDD1L (APC down-regulated 1 like)
- MPP1 (MAGUK p55 scaffold protein 1)
- HDAC8 (histone deacetylase 8)
- KNSTRN (kinetochore localized astrin (SPAG5) binding protein)
- GTF2H3 (general transcription factor IIH subunit 3)
- SIPA1L1 (signal induced proliferation associated 1 like 1)
- IGSF3 (immunoglobulin superfamily member 3)
- PYGM (glycogen phosphorylase, muscle associated)
- RAB3IL1 (RAB3A interacting protein like 1)
- GUCY2F (guanylate cyclase 2F, retinal)
- MCCC1 (methylcrotonyl-CoA carboxylase subunit 1)
- CFAP70 (cilia and flagella associated protein 70)
- SEC14L2 (SEC14 like lipid binding 2)
- COL1A2 (collagen type I alpha 2 chain)
- FIBCD1 (fibrinogen C domain containing 1)
- SAAL1 (serum amyloid A like 1)
- TRAPPC1 (trafficking protein particle complex subunit 1)
- MTX2 (metaxin 2)
- PSD3 (pleckstrin and Sec7 domain containing 3)
- PIKFYVE (phosphoinositide kinase, FYVE-type zinc finger containing)
- SELENOF (selenoprotein F)
- ITGB1 (integrin subunit beta 1)
- CANT1 (calcium activated nucleotidase 1)
- KIF14 (kinesin family member 14)
